sulindac-1815
Homo sapiens, Harmonizome dataset CMAP Signatures of Differentially Expressed Genes for Small Molecules

Set type: small molecule perturbation
Association: gene-small molecule associations by differential expression of gene following small molecule perturbation
Measurement: gene expression by microarray

Increased expression (100):
- PPP3R1 (protein phosphatase 3 regulatory subunit B, alpha)
- TBCD (tubulin folding cofactor D)
- IVNS1ABP (influenza virus NS1A binding protein)
- INPP5B (inositol polyphosphate-5-phosphatase B)
- MAT2A (methionine adenosyltransferase 2A)
- MAX (MYC associated transcriptional regulator X)
- UTRN (utrophin)
- RFC3 (replication factor C subunit 3)
- CNNM2 (cyclin and CBS domain divalent metal cation transport mediator 2)
- HOXA1 (homeobox A1)
- RPUSD2 (RNA pseudouridine synthase domain containing 2)
- TUBA3C (tubulin alpha 3c)
- PEG3 (paternally expressed 3)
- AKAP7 (A-kinase anchoring protein 7)
- NPEPL1 (aminopeptidase like 1)
- METTL3 (methyltransferase 3, N6-adenosine-methyltransferase complex catalytic subunit)
- USP24 (ubiquitin specific peptidase 24)
- DHRS7 (dehydrogenase/reductase 7)
- SQLE (squalene epoxidase)
- APOL2 (apolipoprotein L2)
- OGA (O-GlcNAcase)
- EIF2S3 (eukaryotic translation initiation factor 2 subunit gamma)
- MYCL (MYCL proto-oncogene, bHLH transcription factor)
- PREPL (prolyl endopeptidase like)
- POT1 (protection of telomeres 1)
- GTF2F1 (general transcription factor IIF subunit 1)
- TMED2 (transmembrane p24 trafficking protein 2)
- ZNF329 (zinc finger protein 329)
- TRIO (trio Rho guanine nucleotide exchange factor)
- ASPH (aspartate beta-hydroxylase)
- NFATC3 (nuclear factor of activated T cells 3)
- PRKCH (protein kinase C eta)
- PIP5K1A (phosphatidylinositol-4-phosphate 5-kinase type 1 alpha)
- TNS2 (tensin 2)
- CD47 (CD47 molecule)
- LMAN1 (lectin, mannose binding 1)
- NEMP1 (nuclear envelope integral membrane protein 1)
- CD58 (CD58 molecule)
- PICALM (phosphatidylinositol binding clathrin assembly protein)
- ATXN2L (ataxin 2 like)
- TCF3 (transcription factor 3)
- RAB6A (RAB6A, member RAS oncogene family)
- KRIT1 (KRIT1 ankyrin repeat containing)
- KCTD7 (potassium channel tetramerization domain containing 7)
- EML3 (EMAP like 3)
- PTP4A3 (protein tyrosine phosphatase 4A3)
- TUBA3D (tubulin alpha 3d)
- SS18 (SS18 subunit of BAF chromatin remodeling complex)
- CTNS (cystinosin, lysosomal cystine transporter)
- TSPAN3 (tetraspanin 3)
- FCF1 (FCF1 rRNA-processing protein)
- AP1S1 (adaptor related protein complex 1 subunit sigma 1)
- S100A13 (S100 calcium binding protein A13)
- ITGA6 (integrin subunit alpha 6)
- DTX2 (deltex E3 ubiquitin ligase 2)
- TNKS2 (tankyrase 2)
- FCHSD2 (FCH and double SH3 domains 2)
- RDX (radixin)
- SPG21 (SPG21 abhydrolase domain containing, maspardin)
- RBMS3 (RNA binding motif single stranded interacting protein 3)
- CD46 (CD46 molecule)
- DPP4 (dipeptidyl peptidase 4)
- ZNF10 (zinc finger protein 10)
- RAB3GAP2 (RAB3 GTPase activating non-catalytic protein subunit 2)
- ZNF137P (zinc finger protein 137, pseudogene)
- GDAP1 (ganglioside induced differentiation associated protein 1)
- CNOT8 (CCR4-NOT transcription complex subunit 8)
- TRIM52 (tripartite motif containing 52)
- CXCL3 (C-X-C motif chemokine ligand 3)
- EPHB2 (EPH receptor B2)
- LMNA (lamin A/C)
- VEGFA (vascular endothelial growth factor A)
- SIDT2 (SID1 transmembrane family member 2)
- SGPP1 (sphingosine-1-phosphate phosphatase 1)
- TRAF4 (TNF receptor associated factor 4)
- DLL3 (delta like canonical Notch ligand 3)
- ARF6 (ARF GTPase 6)
- DDX3X (DEAD-box helicase 3 X-linked)
- NOTCH2 (notch receptor 2)
- KLK7 (kallikrein related peptidase 7)
- HMOX1 (heme oxygenase 1)
- TCAF1 (TRPM8 channel associated factor 1)
- HEG1 (heart development protein with EGF like domains 1)
- APBB3 (amyloid beta precursor protein binding family B member 3)
- MYL4 (myosin light chain 4)
- NEK2 (NIMA related kinase 2)
- TMEM53 (transmembrane protein 53)
- ASB1 (ankyrin repeat and SOCS box containing 1)
- ARHGAP6 (Rho GTPase activating protein 6)
- FSCN1 (fascin actin-bundling protein 1)
- CDV3 (CDV3 homolog)
- SNAP23 (synaptosome associated protein 23)
- TMEM254 (transmembrane protein 254)
- KIF3C (kinesin family member 3C)
- KAZN (kazrin, periplakin interacting protein)
- RBFOX2 (RNA binding fox-1 homolog 2)
- PTPN11 (protein tyrosine phosphatase non-receptor type 11)
- TEX261 (testis expressed 261)
- IFNAR1 (interferon alpha and beta receptor subunit 1)
- NF1 (neurofibromin 1)

Decreased expression (97):
NCS1, ZNF574, FLJ22184, RSF1, KDM5C, WSCD1, CILK1, GRWD1, SLC27A5, TRAPPC14, SH3GL1, USP18, LZTR1, MITF, CGREF1, TMOD3, CHKB, ZNF747, PLEKHF1, SPOUT1, ZMAT5, PARP16, MANSC1, TRPV1, ZNF276,
EEF2KMT, ZNF813, ATP8B2, SLC17A5, TOM1, AFAP1, FKBPL, TMEM242, ZNF32, KLF7, KCNMB3, GFPT2, DNAL4, RIN1, CCNJL, HDAC7, SDC3, STAG3, TBX19, ARHGEF1, OLFML2A, BAHD1, TNFRSF14, SPATA2L, CIAO3,
MAPK12, PCOLCE, URGCP, RAB3IL1, HEMK2, DET1, RGL1, MPI, ARID3B, FBRS, JAM3, DNMT3B, HOXB5, PTTG3P, KIFC3, USP19, MAMLD1, FAM50B, RNF144A, FKBP10, NT5DC3, ARSJ, MAP9, CLCN2, PCBP4,
OCEL1, TH, PTK6, HERC6, RUNX1-IT1, SH2D2A, SLC12A8, WDR19, KLHL36, SMARCD3, KAT2B, LIMS2, CMKLR2, ZBTB3, JUNB, SALL2, CCZ1B, KLHDC4, ALPK1, PGGT1B, SCML2, PAFAH1B2
